App Endosomal B-Ctfs Ab GSE128344 1
Homo sapiens, Enrichr library RNAseq Automatic GEO Signatures Human

Study: GSE128344
Set type: genes differentially expressed between conditions of a GEO RNA-seq study

Up-regulated or higher (250):
OGDHL, IVNS1ABP, MRAS, KIF26B, AFF4, BRS3, INSYN2B, NECTIN3, ISL1, PDE10A, NR4A3, FAM13A, CTIF, AFG2A, PAG1, PDZRN4, KIRREL1, BTN3A1, POLR3D, NEDD4, MT-ATP6, RAP1GAP, CDK19, SMARCD3, BAIAP3,
ANK2, AUTS2, RUNX1T1, SLC6A7, LUZP1, WDR17, CSMD2, MT-ND6, CYSLTR2, EBF1, KITLG, LAMC2, SEMA3E, RP11-146F11.2, BICD1, MYO18A, MTR, SPTBN2, ZNF462, PCMTD2, CLEC16A, SVIL, PLEKHA7, PEG10, SOX4,
PPP1R18, DCLK2, SRGAP1, PPP1R15A, CCDC14, GPR149, PTPRT, ZBTB20, MTCO3P12, PTPRE, HNRNPA1, ZNF880, RORA, FOXG1, FAM117B, SHMT2, SOX11, TMEM268, GPRIN3, AKAP12, SYBU, MCTP1, CEND1, FHDC1, SLITRK6,
PLK2, KDM6B, ADRA1A, PCP4L1, ID4, SECISBP2L, FLRT2, DGKK, SCN1A, FOXP1, NTRK3, ATF5, IRF2BP2, CHRM4, INHBA, DCX, CXXC4, RGPD1, PPP1R9A, ARID1B, ABCC9, ALDH2, ZMIZ1, QRFPR, FRAS1,
PLXNA2, INA, ARHGEF2, PTMS, AC009133.23, SYMPK, YLPM1, DLX6, MN1, ALDH7A1, PPARGC1A, BCL11B, MAPK8IP2, EPHA4, AFAP1, PPP1R1B, GPR179, NINL, RND3, USP22, LHX8, PLCXD2, MT-ND2, BCOR, SH3PXD2B,
SLC9A7, LETM1, PCDHB5, PCDHB15, MICAL1, BBX, STRIP2, RAPGEF5, ZNF503, PLXND1, MT-ND1, ACTN2, IQCJ, DCBLD1, GRIK2, MT-ND5, RP3-403A15.5, BLCAP, ZC3H6, LSAMP, POTEF, ENAH, FOXO1, PHC1, NSD1,
EIF4B, BACH2, GJC1, FAM168A, RARB, TCAF1, KBTBD11, DGKI, RERE, PCDH19, TMEM255A, RHOBTB3, FAM241A, UTRN, ST8SIA2, ESRRG, LRRC59, EEF1G, SMARCC2, NEFL, CHRM5, ARX, CTNND2, TENM3, PLCG1,
ZNF608, ATF4, ZFHX2, DBN1, QARS, VWA8, DACH1, IRGQ, EPHB1, CHST11, AGBL5, FOXP4, H4C15, LDLRAD4, NEFM, AFF3, EXD2, SLC35F4, ELN, NETO1, DIDO1, RP11-302B13.5, ZDHHC23, RXRG, XYLT1,
KIF5C, HCN1, SMARCA4, AP000769.1, TMEM196, SLC7A8, SPTBN1, SCRN1, MTRNR2L12, CDH9, ZFHX3, CCDC92, KCNH1, KALRN, GPC2, IQCJ-SCHIP1, NCAM2, EEF2, TCF20, YPEL2, CAMSAP1, AKAP6, PDYN, NDRG2, MAP3K1,
RELL2, SERTAD4, MICAL3, DIP2B, KCNA4, TTN, C21orf91, SURF6, PCDH10, FGF9, ARPP21, CCDC88C, KLF8, ROBO1, KIF1A, PRICKLE1, C11orf87, BRD3, MEIS2, EPHA8, SYT6, VARS1, RAPH1, RP11-367E12.4, FRY

Down-regulated or lower (250):
CD59, EDIL3, PI15, COL19A1, FREM2, HS3ST1, LRRC4B, GNAI1, TFAP2C, PLTP, EDNRB, SLC44A5, ID2, NPY1R, COXFA4, EOMES, CHSY3, THSD7B, GJD2, GGH, RPL39, PIEZO2, CXCR4, RGS4, GLRA3,
TRHDE, SYNPR, COL4A1, RCN1, CA10, SORCS1, SORL1, ACKR3, CALM1, KCNJ3, PKIB, EMC10, PPP2R5A, BRINP3, HPGD, SCG2, PLPPR5, SLC1A3, ADCY2, SLC17A8, MMP2, FRZB, MGST1, FSTL4, AK5,
CDH13, COLEC12, CDH7, FSTL5, PDZRN3, FBN2, JAM2, UBE2E2, ULK4, PTX3, B2M, SPARCL1, GUCY1B1, NCALD, IGFBP7, DBI, IGFBP5, CALB2, PCSK1, LAMA2, AGT, CRISPLD1, PROS1, CP, PTPRR,
CCDC80, PTPRU, B3GALT2, TBR1, DPP10, LAMC1, SH3GL2, ENPP2, ETNK1, SLC17A7, GPR37, TLL1, PAX6, MEGF10, BTBD3, GUCY1A1, STT3B, PTN, C1QL3, ABRACL, CLSTN2, IL1RAPL2, CDH20, ZNF441, ATP1A2,
NRP2, SEMA6A, PCDH11Y, CNTN3, CHRM3, LUM, CDC50A, NDST4, EPHA3, STK17B, CD47, ELAVL4, A2M, CRTAC1, ERO1B, P4HA1, IGSF11, WLS, NNAT, RETREG1, ATP6AP2, LRP1B, CNTN4, HDAC9, BCAN,
CYP7B1, PHACTR3, LAMA4, FSTL1, OTOGL, PCDHGB5, PDGFD, LGI1, NXPH1, CTC1, SLC15A2, GRIA4, HNRNPA1P7, NTS, TRH, TAFA2, PDE1A, NFIB, CPE, PLPPR4, PAPPA2, SPP1, COL3A1, NTM, CDH10,
SULF1, MTARC2, GALR1, SOX5, CYRIA, FREM3, CDH18, ITM2B, COL11A1, GRM1, LUZP2, CDC42P6, EPB41L3, LIPA, THSD7A, LAPTM4B, UNC5C, NKAIN2, TOMM20, SPON1, PCDH11X, CD58, ERBB4, LPL, PDGFC,
SSTR2, NDN, COL1A2, BMP3, YES1, NECAB1, ZEB2, CACNA2D1, SDC2, TPMT, EPHA7, SLC35F2, LRRN1, NME2, COL5A2, TACR1, DPY19L1, CAMK2N1, PCDH9, ANOS1, SPOCK3, OPRM1, BRINP2, B3GLCT, SAMD3,
SLC1A6, CRIM1, HTRA1, ATP2B4, SEMA3D, IGSF21, ZNF385B, NTN1, CLU, SLITRK4, LAMA1, LCLAT1, CSMD1, CST3, COL4A5, CSRP2, GPM6A, ANXA2, SALL1, NFIA, FN1, HTR2A, PTPRK, AQP4, SERPINH1,
ST6GALNAC3, SLIT1, CADM1, ITGAV, GLRB, MIF, SNAP25, SPARC, FAM107A, SLC17A6, LMO3, NRGN, B3GALNT1, SLIT3, CDHR1, NDST3, BEX5, HCRTR2, ARPC4, EPHA6, CFI, TFPI, MATN2, MAGEH1, NTNG1
